Organism: Homo sapiens
Source: Harmonizome dataset Tahoe Therapeutics Tahoe 100M Perturbation Atlas
Set type: drug perturbation
Association: gene-drug perturbation associations by differential expression of gene following drug perturbation
Measurement: gene expression by RNA-seq

Increased expression (100):
GPRC5A, PTMA, TMSB10, PGK1, ERRFI1, AHNAK, ENO2, KMT2C, HNRNPA2B1, FMNL2, SPAG9, ADAM17, APP, OGA, ERO1A, POTEF, DYNC1H1, CAPRIN2, SMG1, DST, MLLT10, RAI1, ANKRD11, WSB1, RPS3,
XPO1, NPM1, ZNF292, KDM3A, MT2A, EZR, PCBP2, HNRNPH1, FAR1, SRPK2, MAT2A, RPL35A, PABPC1, SERPINE1, CNOT1, UAP1, RBM39, PUM2, CCNL1, RPS6, PTPRJ, HELZ, FLNB, KCMF1, EIF4A1,
SYNCRIP, UBR4, ZFAND3, MARCHF6, YWHAQ, RPL37A, BIRC6, NAMPT, RPL27, DSCAM, FNIP1, ITPR3, NUP58, PICALM, RPL18, MYH9, FTL, GNPDA1, HOOK2, PTPRF, UBA6, YWHAG, TOP1, ANLN, ESYT2,
UBR5, WAC, MATR3, TPI1, GARS1, RPL5, SCD, RPLP2, PPP2R2A, DYRK1A, ECT2, EIF4G2, PIK3C2A, RPL36, PTBP2, PIAS2, ENO1, PER1, RAD23B, UBE2G1, SMURF1, LSM14A, YWHAZ, TXNIP, SLC38A2

Decreased expression (100):
GAPDH, VIM, TP63, PSD3, TXNRD1, TM4SF1, IMMP2L, GBE1, SEMA3A, TMSB4X, CD44, ASAP1, CADM2, UBC, DPYD, EHBP1, RIGI, LOC112694756, PDE10A, SP100, RASSF8, CFAP299, SLCO1B3, BIRC3, PARP14,
HDAC9, ZMYND8, BICD1, ZDHHC14, TNS3, BPTF, WWTR1, PLSCR1, EIF2AK2, MT1E, DPH6, MT1X, JUN, HSPD1, EIF4G3, VMP1, NEK10, IFIT3, TFPI, WARS1, FTH1, DNER, ZSWIM6, NT5E, GCLM,
CSMD3, EMP1, ZBTB38, INTS6, HLA-B, SPIDR, TPT1, DNTTIP1, CMIP, HSP90AB1, ASAP2, CFLAR, OSMR, MYO9A, DNAH14, CUBN, TRIM56, AEBP2, ZNF638, PATJ, ZBTB20, ITPR2, IFIH1, HMGB1, DDX60L,
N4BP2L2, ASH1L, ATM, PRG2, RPS27A, THSD4, SLC4A7, HSP90B1, ERCC6L2, TAS2R14, ERCC1, ETS1, STK17A, NSUN6, ATG7, RGS4, FER, AHI1, PNRC1, NPAS2, SDCCAG8, HDAC8, COMMD10, NFAT5, GOLGB1

Set: Roxadustat_MIA PaCa-2
Roxadustat perturbation in MIA PaCa-2 cell line (Tahoe Therapeutics)
